Huntington's disease DOID-12858 human GSE8762 sample 930
Homo sapiens, Enrichr library Disease Perturbations from GEO

Study: GSE8762
Set type: genes differentially expressed in disease samples or models against controls
Resource: http://www.ncbi.nlm.nih.gov/geo/

Up-regulated or higher (429):
GUSBP3, CHRM3-AS2, B3GAT1, LENG8, CLEC4E, FFAR2, CDKN1C, MT1E, BCL3, CHST15, TMEM170B, CXCL3, CD83, CACNA2D2, LOC399900, CORO1C, HMOX1, LOC220729, SLC20A1, FAM13B, RIPK2, KDM6B, ARHGAP18, IL1A, SMA4,
ENPP7, MAFF, SECTM1, NAIP, TRIM25, LOC100506360, MT-ND6, ZFP36, NECAP1, TMEM272, SLC2A6, EIF1, AKR1C3, GP6, SPATA20, IL15, HEXIM2, SEPTIN5, CD302, SPARC, LOC100507448, HSPBAP1, IFRD1, CLEC7A, EGF,
MLH3, MT2A, SEC14L5, WASF3, MTURN, DMXL2, ITGA2B, MOB1B, SELP, GABARAPL3, TMEM140, TLR5, DUSP1, COXFA4L3, ODC1, EREG, TMEM185AP1, FTH1, PELI1, RAB11FIP1, PDE4B, MIR23AHG, LOC100510697, CCDC159, IER3,
LOC100130938, SH3BGRL2, PF4V1, PBX1, DDIT4, ETV3, AGPAT4-IT1, TMEM185A, GPX1, CSRNP1, LOC100507492, ATP2B1-AS1, PMS2P9, IRS2, PTPRE, HLA-DRB3, MAFB, SNHG15, CXCL8, GNAZ, HCAR3, PPBP, GMPR, LOC100505584, SAMSN1,
CCL3, CTSL, S100A9, CAVIN2, SRGN, CCRL2, TRIM58, LOC100133660, NINJ1, TAX1BP3, LOC100507281, C8ORF60, HIF1A, TMEM41B, NFE2, BCL2A1, GCOM1, CLU, LOC100510495, PTGS2, IER2, IVNS1ABP, THEMIS2, SLC22A15, LINC00528,
IL1RN, SNX30, MPEG1, KLRC1, SGK1, SLC2A3, PPIF, BEX3, JUN, TREM1, PARVB, IL1B, GBP2, ADM, LOC100286909, SRXN1, TYROBP, RAB12, KLF11, DYSF, NOTCH2, H3C10, NT5M, TMEM71, ACRBP,
SCN1B, SCT, CXCL1, P2RY13, TNFAIP6, ADORA2A, VIM, LOC114224, KCNJ2-AS1, CD69, LOC100510649, FCN1, PLEK, ADGRE2, FOSB, NRGN, RNF19B, IFI30, TUBB1, TNFAIP2, CXCL16, GRAP2, H1-0, RASSF2, CABP5,
CSF1R, LOC100131015, SH2B3, NCF1C, KLRC3, KLF6, LGALS2, S100A12, CTSA, ALKBH6, TMEM135, GP1BA, INAFM2, PGRMC1, FTH1P5, IRF1, LOC285181, CA2, H2AC6, GLUL, FKBP1B, NFKBIA, NFIL3, LILRB1, ARL17B,
SDC4, CYRIA, TREML1, PF4, DUSP2, GNA15, CSF3R, EGR3, FAXDC2, CYP27A1, LOC200772, BCL6, NLRP3, BABAM2-AS1, EIF4A1, SMG1P3, LOC100509683, TKTL1, NFKBIE, SLC31A2, NR4A1, ZC3H12A, RAPGEF2, CTDSPL, SCO2,
ENDOD1, IER5, G0S2, FCER1G, GUSBP15, GNG11, NCOA4, LOC145474, LOC285812, PTGS1, MCL1, H2BC21, XK, ZSWIM6, GAS2L1, LOC100288617, TNF, FHL1, ARHGAP6, KCNJ2, F13A1, RBPMS2, THBS1, LOC729732, ALOX12,
APOBEC3A, TNFSF4, GZMB, GCH1, TGFB1I1, RNF144B, SNORA28, RYBP, CCL20, CAPG, NFKBID, TMEM165, LRRK2, DUSP5, GUCY1B1, LOC100288656, LOC100509635, GADD45B, TIMP1, MYL6B, EHD3, CSF2RB, C5AR1, LOC401320, ATP6V1B2,
CMTM5, TST, JUNB, HLA-DQB1, IFI44, FCGR3B, CAPNS1, DDX11, ATXN1L, METRNL, FPR1, C12orf75, SLC2A14, ETS2, REL, CDKN1A, CENPK, PPP1R15A, NAMPT, AQP10, GCA, GFI1B, CTTN, SNN, PDZK1IP1,
PLK3, NBPF9, LOC100131541, NCF1, CD14, MXD1, SMCO4, LOC100289251, SNORD89, NCF2, PHACTR1, GPAT2, THAP9-AS1, SLC16A6, NFKB2, ARL5B, CLEC4F, LOC100131564, PROK2, CFLAR, PLA1A, PTAFR, VCAN, EGR2, LINC01002,
NFKBIZ, ACSL1, ABLIM3, SMG1P5, MS4A7, FOS, HOXB2, CLEC1B, NOTCH2NLA, MYL9, LOC100190986, SULF2, ASAP2, RPL23AP7, SUSD6, FCGR3A, PTX3, DOCK5, YRDC, RRAS, MIR22HG, STX11, RAB27B, LILRB2, TNFAIP3,
AKAP19, ID2B, C19orf33, SLC12A7, ICAM1, PLAUR, ADIPOR1, AQP9, EAF1, MARCHF2, INSIG1, VCL, SPON2, LOC286087, CCL4, HSPA6, CEMIP2, TTC7B, PVALB, CLIC3, DDX11L2, MYADM, FOSL2, MMD, MIR155HG,
HCK, MGLL, ITPRIP, PROS1, MAP3K8, ZEB2, BEND2, CCR1, CRISPLD2, PLP2, B4GALT5, ZNF542P, CCNL1, CXCL2, USP15, ELOVL7, CD55, S100A10, KLF10, LOC100129550, GPCPD1, PIM3, SOD2, NEAT1, DPYSL2,
MS4A14, MARCKS, C14ORF181, PFKFB3, EGR1, SAT1, P2RY12, KLF4, TYMP, H2AC11, NR4A2, MPP1, CPAMD8, PRKAR2B, HSD17B7, TRBV27, RXRA, CEBPB, SOCS3, LCN2, BTG2, RAP1GAP2, IL6, RASGEF1B, MYO1G,
CXCL10, ZFAND6, BHLHE40, P2RX1

Down-regulated or lower (171):
ABRACL, ACADM, ACP5, AGL, AIM2, ANKRD20A9P, APOBEC3B, ARL14EP, ASNSD1, ATP1B1, BLNK, BOLA3, BTLA, C15orf40, C1QA, C1QBP, CD160, CD180, CD19, CD2, CD24, CD27, CD3D, CD3G, CD79A,
CD96, CDKN2AIP, CDR2, CFAP36, CKS2, COL9A3, COMMD8, CPNE3, CRTAM, CYAT1, DBF4, DCK, DCXR, DDT, DNLZ, EBPL, EID2, EOMES, ERAP2, FAM30A, FBLN5, FCGR2B, FCRLA, FMOD, FOLR1,
GAGE1, GAGE12C, GAGE12E, GAGE12I, GAGE3, GAGE8, GCDH, GPR34, GRIN3B, GSKIP, GZMK, H1-3, HLA-DQA1, HLA-DRB4, HNRNPUL2, IGHG1, IGHG2, IGK, IGKC, IGKV1OR2-108, IGKV4-1, IGLC7, IGLL3P, IKZF3, IL32,
ISCA2, ITM2A, JAGN1, JCHAIN, KANSL1-AS1, KIR3DS1, KLRC4, LCLAT1, LINC00324, LOC100510525, LOC100996286, LOC285835, LRIF1, LRRC37A2, LRRN3, LSG1, LSM6, LY75, LYRM1, LYSET, MCUB, METTL18, MRPL13, MRPL58, MRPS23,
MRPS35, MS4A1, MSMO1, NAPSB, NCAPG2, NDUFA9, NDUFB5, NELL2, NME1-NME2, NOP14, NT5DC1, NTPCR, NUP37, OLIG1, OPHN1, OSTC, P2RY10, PEX39, PIGY, PLA2G7, PNOC, PPIL1, PPIL3, PTPRCAP, PTTG1,
RAB33B, RPAP3, RPL22L1, RPL27, RPL35, RPS23, RPS26, RUBCNL, SCARNA17, SEC11C, SELENOM, SFT2D2, SHPRH, SIRAL2, SLC35E2A, SMIM26, SNHG19, SNRPD2, SOAT2, SPIB, ST6GALNAC6, STAG3L2, SUMF2, TARP, TBC1D27P,
TBC1D4, TCF4, TDRD9, THOP1, TIFA, TMEM126A, TMEM176A, TMEM176B, TMEM256, TMX1, TNFRSF17, TRIM59, TXLNGY, TXNDC5, UPRT, UTP14A, VEGFB, WDR43, YAE1, YEATS4, ZNF22
